Lucanthone_SW 900
Homo sapiens, Harmonizome dataset Tahoe Therapeutics Tahoe 100M Perturbation Atlas

Lucanthone perturbation in SW 900 cell line (Tahoe Therapeutics)

Set type: drug perturbation
Association: gene-drug perturbation associations by differential expression of gene following drug perturbation
Measurement: gene expression by RNA-seq

Increased expression (100):
NPM1, DCBLD2, NAMPT, TMSB4X, HNRNPU, FAT1, GPC6, RPL4, ANKRD11, DHX15, TRIO, SOD2, MAML2, PRRC2C, UBA6, RBM39, CXCL8, EPS8, SMOX, DST, LUC7L3, PNN, POLR2A, MACF1, HNRNPH1,
RSRC2, KMT2E, SDC4, TRA2A, WDR43, CD44, CALM2, MAP3K5, YME1L1, SINHCAF, RPS6KA3, ANXA5, RNF145, UBE2D3, SF3B2, RBPJ, RLIM, CHIC2, FHIP1A, ACSL4, WAC, MAP4K5, ARHGEF12, ZFAND3, HUWE1,
IFRD1, RAB18, HSP90AB1, IST1, ACIN1, SMURF1, HNRNPDL, NBAS, EIF3A, TNFAIP2, TPM3, CHD7, PALM2AKAP2, PICALM, TNIP1, EHBP1L1, ZNF292, EZR, RAB1A, PPP1R15B, FNDC3B, NAP1L1, CARD16, BIRC3, SMURF2,
SRFBP1, PGK1, DNMBP, PNISR, MAPK8, LYN, ZFC3H1, SMG7, TENT2, ZBTB11, XRN2, BCLAF1, ANKRD17, HNRNPA2B1, ARID4A, KHDC4, PRELID2, NACA, RBM25, CCNL1, ACSL3, PPP2R2A, MTR, RPL23, CRY1

Decreased expression (100):
GAPDH CYP1B1 FN1 PTGS2 NDRG1 SYT1 SQSTM1 TXNIP NRG1 NRP1 EXT1 PHLDA1 HIPK2 FTL TBC1D8 P4HB PLIN2 NTN4 ZC3HAV1 EFNA5 MT2A CD109 GRB10 FNBP1 OSMR
ITGA2 NCOA7 ARHGAP35 HPCAL1 AHRR STC2 ERO1A ABCA1 SOS1 LOC112694756 VCL MAP1B IFI27 ERRFI1 AEBP2 ZSWIM6 P4HA1 SFTPA2 FNDC3A SSH1 PLOD2 PLCB1 HMGB3 PABPC1 MRPS6
NR3C1 KSR1 DOCK5 KCNQ5 H1-0 MKI67 B2M TTC28 GLUL TIPARP TMSB10 SPRED2 RORA PKM ZFP36L1 FTH1 ITGA1 LRP5 ETV1 ARL6IP1 CENPF HSPA5 ARPC2 ZC3H12C ENO2
MTDH SLC38A2 MBD5 ASPM TOP2A TXNRD1 PPARA TFPI GNB1 ATP11A EGR1 GPATCH2L RASAL2 RAB10 LOC102724023 BPTF RABGAP1L SLC44A1 TPR RANBP17 SLC5A3 CDK13 PRKCA CPEB4 NPAS2
